BRD-K93725829_ERK inhibitor 11e_HCT116_6.0_h_0.5_um
Homo sapiens, Harmonizome dataset LINCS L1000 CMAP Signatures of Differentially Expressed Genes for Small Molecules

Set type: small molecule perturbation
Association: gene-small molecule associations by differential expression of gene following small molecule perturbation
Measurement: gene expression by L1000 assay

Increased expression (63):
1060P11.3, ABAT, ABHD4, APOA1, ATP2B1, C1S, CALD1, CCDC85B, CCND2, CD99, CDK14, CES1, CHI3L1, CHIC2, CHN1, COL11A1, COL4A5, CPE, CRELD2, DCUN1D4, DSP, EFNB3, EPAS1, FADS3, FEZ1,
FGFR2, FHL1, FOLR1, FTH1, GJA1, GLUL, HACD1, HTRA1, KRT17, LDOC1, MME, MMP9, MT1F, MXRA5, NDRG1, NQO1, PCSK1N, PDE8B, PDGFRA, PDIA3, PIK3CA, PLPBP, PRKCI, PTGDS, PTN,
RBP4, RDX, RHOBTB3, RPS6KA1, SELENOP, SFN, SPINK1, TARP, THBS1, TRIM29, TSPAN13, UBE2J1, ZNF91

Decreased expression (91):
- DEPTOR (DEP domain containing MTOR interacting protein)
- FOXJ3 (forkhead box J3)
- TGFBI (transforming growth factor beta induced)
- INPP1 (inositol polyphosphate-1-phosphatase)
- TFF3 (trefoil factor 3)
- PDLIM4 (PDZ and LIM domain 4)
- LSR (lipolysis stimulated lipoprotein receptor)
- CHSY1 (chondroitin sulfate synthase 1)
- CD58 (CD58 molecule)
- FGL2 (fibrinogen like 2)
- RNMT (RNA guanine-7 methyltransferase)
- PSD3 (pleckstrin and Sec7 domain containing 3)
- DNMBP (dynamin binding protein)
- ITGB5 (integrin subunit beta 5)
- CCND1 (cyclin D1)
- TGFA (transforming growth factor alpha)
- MAFF (MAF bZIP transcription factor F)
- MALL (mal, T cell differentiation protein like)
- CEP170 (centrosomal protein 170)
- KLF11 (KLF transcription factor 11)
- ADORA2B (adenosine A2b receptor)
- MACF1 (microtubule actin crosslinking factor 1)
- GPRC5A (G protein-coupled receptor class C group 5 member A)
- CD34 (CD34 molecule)
- SLC47A1 (solute carrier family 47 member 1)
- TFB2M (transcription factor B2, mitochondrial)
- DCLK1 (doublecortin like kinase 1)
- CALML5 (calmodulin like 5)
- NETO2 (neuropilin and tolloid like 2)
- MYC (MYC proto-oncogene, bHLH transcription factor)
- SH2B3 (SH2B adaptor protein 3)
- PLCB4 (phospholipase C beta 4)
- TNFRSF10B (TNF receptor superfamily member 10b)
- HGF (hepatocyte growth factor)
- HBEGF (heparin binding EGF like growth factor)
- OXA1L (OXA1L mitochondrial inner membrane insertase)
- FHL2 (four and a half LIM domains 2)
- SHB (SH2 domain containing adaptor protein B)
- ANKRD10 (ankyrin repeat domain 10)
- ANO1 (anoctamin 1)
- EPHA2 (EPH receptor A2)
- DUSP4 (dual specificity phosphatase 4)
- SLC20A1 (solute carrier family 20 member 1)
- CD302 (CD302 molecule)
- PLAT (plasminogen activator, tissue type)
- F2RL1 (F2R like trypsin receptor 1)
- SPRY2 (sprouty RTK signaling antagonist 2)
- RBPMS (RNA binding protein, mRNA processing factor)
- KLF2 (KLF transcription factor 2)
- KLF4 (KLF transcription factor 4)
- EREG (epiregulin)
- CD55 (CD55 molecule (Cromer blood group))
- CXCL1 (C-X-C motif chemokine ligand 1)
- LTBP3 (latent transforming growth factor beta binding protein 3)
- STC1 (stanniocalcin 1)
- NEFL (neurofilament light chain)
- COL6A2 (collagen type VI alpha 2 chain)
- PROM1 (prominin 1)
- SMAD3 (SMAD family member 3)
- SACS (sacsin molecular chaperone)
- DUSP5 (dual specificity phosphatase 5)
- PROCR (protein C receptor)
- FOSL1 (FOS like 1, AP-1 transcription factor subunit)
- CXCL8 (C-X-C motif chemokine ligand 8)
- PLAUR (plasminogen activator, urokinase receptor)
- TFPI (tissue factor pathway inhibitor)
- CEACAM5 (CEA cell adhesion molecule 5)
- PMAIP1 (phorbol-12-myristate-13-acetate-induced protein 1)
- PRSS3 (serine protease 3)
- PHLDA1 (pleckstrin homology like domain family A member 1)
- CXCL5 (C-X-C motif chemokine ligand 5)
- HMGA2 (high mobility group AT-hook 2)
- OAT (ornithine aminotransferase)
- CEBPB (CCAAT enhancer binding protein beta)
- TCN1 (transcobalamin 1)
- TM4SF1 (transmembrane 4 L six family member 1)
- ENC1 (ectodermal-neural cortex 1)
- CAPN2 (calpain 2)
- DUSP6 (dual specificity phosphatase 6)
- HERPUD1 (homocysteine inducible ER protein with ubiquitin like domain 1)
- SLC12A2 (solute carrier family 12 member 2)
- NOAZFP (nucleolar atypical zinc finger)
- LIF (LIF interleukin 6 family cytokine)
- ALDH2 (aldehyde dehydrogenase 2 family member)
- GNE (glucosamine (UDP-N-acetyl)-2-epimerase/N-acetylmannosamine kinase)
- NT5E (5'-nucleotidase ecto)
- RXYLT1 (ribitol xylosyltransferase 1)
- LDLR (low density lipoprotein receptor)
- FABP5 (fatty acid binding protein 5)
- TMEM109 (transmembrane protein 109)
- IER3 (immediate early response 3)
